LJP006 MDAMB231 3H-BMS-345541-1.11
Homo sapiens, Enrichr library LINCS L1000 Chem Pert

Set type: genes differentially expressed after treatment with a drug or compound
Resource: https://clue.io/

Up-regulated or higher (63):
APLP2, ARPP19, ATP1B1, BANK1, BCL2A1, CADM1, CCT2, CDH1, COL15A1, COL6A2, CSF2RB, CSTA, CYTL1, DCHS1, DDX42, DLC1, DPT, DUSP6, DUT, EIF1AX, EMP1, FGFR3, FN1, FXYD3, GRB7,
H1-2, H2BC5, HES1, HLA-DPB1, HLA-DQA1, HLA-DRA, HOXB2, IFI27, IFRD2, IL7R, KLRB1, LCN2, LMO4, LYZ, MSMB, MT1E, NFIL3, NPTX2, NQO1, PECR, PEG10, PIR, POSTN, PRAME, PRKAR2B,
QPCT, RBP4, ROBO1, SERPINF1, SGCE, SPTLC2, STXBP6, TOB1, TPSAB1, TPSB2, TSPAN1, TWF1, WFDC2

Down-regulated or lower (50):
DUSP4, RNMT, MAP3K5, OPN3, PKP2, DKFZP586I1420, DPYSL3, TBC1D31, DACH1, WSB1, CD55, CAB39, TES, CEMIP, KRT23, NUP62, TFAP2B, PLAAT3, CNOT4, YTHDF1, SPP1, SCGB2A2, NDC80, RPP38, RAB20,
CCNF, SYNJ2, SCGB1D2, ZHX2, EPHA3, ADO, NT5E, CCNA1, GPATCH8, SLCO4A1, CGA, RARRES1, PEX11A, MICOS10P1, CDKN1B, CHIC2, EFHD1, TLR4, MAP7, BIN1, TIMM9, EIF5, KDM7A, STX1A, HMGA2
